# CRCGN017_MCF10A.TP53.M_24H:F08

Organism: Homo sapiens
Source: Harmonizome dataset Carcinogenome Chemical Perturbation Carcinogenicity Signatures
Set type: small molecule perturbation
Association: gene-small molecule perturbation associations by differential expression of gene following small molecule perturbation
Measurement: gene expression by L1000 assay

scopolamine hydrobromide tri-hydrate 33.66 um perturbation at 24 h in MCF10A.TP53.M (Carcinogenome)

Increased expression (30):
- AGR2 (anterior gradient 2, protein disulphide isomerase family member)
- CIAO3 (cytosolic iron-sulfur assembly component 3)
- E2F2 (E2F transcription factor 2)
- PPARG (peroxisome proliferator activated receptor gamma)
- HMOX1 (heme oxygenase 1)
- MNAT1 (MNAT1 component of CDK activating kinase)
- CNRIP1 (cannabinoid receptor interacting protein 1)
- SIRT3 (sirtuin 3)
- NOSIP (nitric oxide synthase interacting protein)
- TMEM101 (transmembrane protein 101)
- OLFML2B (olfactomedin like 2B)
- CKB (creatine kinase B)
- SREBF1 (sterol regulatory element binding transcription factor 1)
- HOXD10 (homeobox D10)
- TERF2 (telomeric repeat binding factor 2)
- CS (citrate synthase)
- MXD3 (MAX dimerization protein 3)
- FOXK2 (forkhead box K2)
- POLR2B (RNA polymerase II subunit B)
- HBB (hemoglobin subunit beta)
- PROSER1 (proline and serine rich 1)
- DLX6 (distal-less homeobox 6)
- TRPV4 (transient receptor potential cation channel subfamily V member 4)
- CDADC1 (cytidine and dCMP deaminase domain containing 1)
- MCUR1 (mitochondrial calcium uniporter regulator 1)
- IL36A (interleukin 36 alpha)
- POU4F1 (POU class 4 homeobox 1)
- GRIP2 (glutamate receptor interacting protein 2)
- OBI1 (ORC ubiquitin ligase 1)
- MYL3 (myosin light chain 3)

Decreased expression (34):
- KIF14 (kinesin family member 14)
- MSN (moesin)
- TUBB6 (tubulin beta 6 class V)
- MSMO1 (methylsterol monooxygenase 1)
- HMGCS1 (3-hydroxy-3-methylglutaryl-CoA synthase 1)
- ENOPH1 (enolase-phosphatase 1)
- TXNDC9 (thioredoxin domain containing 9)
- HMG20B (high mobility group 20B)
- TRAPPC3 (trafficking protein particle complex subunit 3)
- GOLT1B (golgi transport 1B)
- TUBA4A (tubulin alpha 4a)
- LSM5 (LSM5 homolog, U6 small nuclear RNA and mRNA degradation associated)
- IGFBP7 (insulin like growth factor binding protein 7)
- SEC61G (SEC61 translocon subunit gamma)
- ASPM (assembly factor for spindle microtubules)
- ORC6 (origin recognition complex subunit 6)
- PIH1D1 (PIH1 domain containing 1)
- EXT1 (exostosin glycosyltransferase 1)
- VAT1 (vesicle amine transport 1)
- KIF1A (kinesin family member 1A)
- AZIN2 (antizyme inhibitor 2)
- PPFIBP2 (PPFIB scaffold protein 2)
- UBE2V2 (ubiquitin conjugating enzyme E2 V2)
- RBM34 (RNA binding motif protein 34)
- SNX10 (sorting nexin 10)
- ZNF432 (zinc finger protein 432)
- SETD6 (SET domain containing 6, protein lysine methyltransferase)
- G3BP1 (G3BP stress granule assembly factor 1)
- ARHGEF3 (Rho guanine nucleotide exchange factor 3)
- RBBP5 (RB binding protein 5, histone lysine methyltransferase complex subunit)
- UQCR10 (ubiquinol-cytochrome c reductase, complex III subunit X)
- STAC (SH3 and cysteine rich domain)
- POP5 (POP5 ribonuclease P/MRP subunit)
- SUCO (SUN domain containing ossification factor)
